Gene list: CPC015 MCF7 6H-paroxetine hydrochloride-10.0
Species: Homo sapiens
Database: Enrichr library LINCS L1000 Chem Pert
Set type: genes differentially expressed after treatment with a drug or compound
Resource: https://clue.io/

Up-regulated or higher (32):
SQLE, GNL3L, PODNL1, MEIS3P1, AIPL1, OTOF, SPPL2B, COCH, ZXDC, NCR3, DMAC2, KRIT1, UBQLN2, MTMR7, TRIM13, L1CAM, LOX, PSMA7, CDC45, SPINK2, ZXDB, MEAK7, NBR1, COPZ1, SRC,
NR0B2, DKFZP434A062, ADH5, PRX, ZWINT, GYS1, PPP1R14B

Down-regulated or lower (8):
- ACTL8 (actin like 8)
- ADGRB1 (adhesion G protein-coupled receptor B1)
- BAHD1 (bromo adjacent homology domain containing 1)
- CIB2 (calcium and integrin binding family member 2)
- PPIB (peptidylprolyl isomerase B)
- PPID (peptidylprolyl isomerase D)
- PSMG1 (proteasome assembly chaperone 1)
- TIPARP (TCDD inducible poly(ADP-ribose) polymerase)
